Set: GSE216273,GSE216292 14 V 1 PALBOCICLIB HUMAN
Species: Homo sapiens
Database: Enrichr library RummaGEO DrugPerturbations 2025
Study: GSE216273, GSE216292
Set type: genes differentially expressed after treatment with a drug or compound
Resource: https://rummageo.com/

Up-regulated or higher (972):
AACS, AADAT, AARSD1, ABCA7, ACBD4, ACBD7, ACO2, ACSL4, ACSS1, ACTG1, ACTL6B, ACVR1B, ACVR2A, ADAM11, ADAMTS10, ADCY9, ADCYAP1, ADD2, ADGRB1, ADGRG6, ADGRL3, AFF2, AGPAT4, AGTPBP1, AGXT2,
AHDC1, AKAP14, ALDH1L2, ALK, AMIGO2, AMPH, ANGPTL2, ANKFN1, ANKRD46, ANKS1B, ANO4, ANO5, ANTXR1, AP3B2, APBB3, APCDD1, AQP12A, AQP12B, ARC, ARHGAP18, ARHGAP39, ARHGAP44, ARHGEF4, ARHGEF7, ARHGEF9,
ARL11, ARMH4, ARRB1, ARSF, ARSG, ASPHD1, ASTN1, ASXL3, ATAD1, ATCAY, ATF4, ATF7IP2, ATG9B, ATP11C, ATP1A3, ATP1A4, ATP5PB, ATP6V0A1, ATP6V1G2, ATP8A1, ATP9A, ATXN7L3B, AUTS2, AVPR1A, B3GALNT1,
B3GALT1, B3GALT2, BAIAP2, BASP1, BAZ2A, BBS7, BCL2L1, BDKRB1, BECN1, BEX2, BHLHE22, BICD1, BICDL1, BLACAT1, BLCAP, BMAL2, BMERB1, BRIP1, BRSK1, BRSK2, BSDC1, BTBD17, BTN1A1, BUB1B-PAK6, C10orf53,
C1orf232, C1orf50, C22orf23, C22orf39, C2CD5, C3orf80, CA5A, CABP7, CACHD1, CACNA1B, CACNA1H, CACNB1, CACNB3, CACNB4, CADPS, CALN1, CAMKK2, CAMKMT, CAMKV, CAMLG, CAPN9, CARMIL2, CASK, CASKIN1, CBX4,
CCDC136, CCDC138, CCDC169, CCDC177, CCDC85A, CCDC88B, CCND1, CCNT2, CD200, CD24, CD47, CDH19, CDH5, CDK18, CDK5R1, CDKN2A, CDKN2D, CDYL2, CECR2, CELF2, CELF3, CELF4, CELF5, CELSR2, CEMIP2,
CEP85L, CERS6, CFAP263, CHEK2, CHL1, CHRDL1, CHRM1, CHRNA1, CHRNA4, CIART, CLASP1, CLCN4, CLDN11, CLIP3, CLTCL1, CLVS2, CNBD1, CNGB1, CNKSR2, CNTNAP2, COBL, COL25A1, COL5A1, COLEC12, COX11,
COX6B2, CPEB1, CPLX1, CPNE3, CPT1C, CRACR2A, CREB3L4, CREBL2, CRELD1, CRMP1, CRTAC1, CRY2, CRYGD, CSDC2, CSNK1D, CSNK1E, CSRNP1, CTIF, CTNNA2, CTNND2, CTTNBP2NL, CXADR, CYFIP2, CYP24A1, CYP27B1,
CYYR1, DACH1, DACT2, DCAF12L2, DCTN1, DCTN2, DCUN1D2, DDX1, DDX17, DDX25, DDX3Y, DDX5, DEAF1, DECR1, DENND5B, DESI2, DGAT2, DGCR6L, DGKE, DGLUCY, DIP2B, DLGAP3, DLGAP4, DLL3, DLL4,
DNAJB5, DNAJC5, DNER, DNM1, DNM3, DOC2A, DOK5, DPF3, DPH1, DPH5, DPP6, DPYSL4, DRC11, DTX3, DUSP28, EBF1, EBF2, EEF1A2, EFEMP1, EFNA5, EGFLAM, EID2B, EIF1AY, EIF3E, EIF4E3,
ELAPOR1, ELAVL2, ELAVL3, ELMOD1, ELOVL4, EMID1, ENGASE, ENTHD1, EPB41L1, EPB41L2, EPB41L3, EPHA7, EPM2AIP1, ERC2, ETNK1, EVL, EYA2, EYS, EZH1, FAIM, FAIM2, FAM131B, FAM135A, FAM13A, FAM161B,
FAM162B, FAM184A, FAM229B, FAM78B, FAM9A, FARP1, FAXC, FBLL1, FBXL15, FBXO10, FBXO25, FBXO41, FCHO1, FCRL1, FGD4, FGF12, FJX1, FKBP3, FLNC, FMN1, FMN2, FNBP1L, FNDC5, FOXJ3, FOXO6,
FRMD4A, FRMD4B, FRMPD1, FRMPD3, FRRS1L, FRS3, FSCN2, FSD1L, FTCDNL1, FYCO1, GABRA3, GABRB2, GABRB3, GABRE, GABRG2, GALNT17, GALNT9, GALNTL6, GAPDH, GATA3, GATM, GCHFR, GCNT2, GDAP1L1, GDI1,
GDPD1, GFOD1, GFOD2, GFY, GGT7, GKN1, GLI3, GLS2, GLT1D1, GNAO1, GNMT, GOLGA7B, GPC1, GPC2, GPHN, GPM6A, GPR12, GPR179, GPR19, GPR26, GPRIN1, GRB10, GREB1L, GRIPAP1, GRK4,
GRM5, GSC2, GSTM1, GSTM2, GSX2, GTF2IRD2B, GTPBP1, GVQW3, GYG2, GYPE, H3-3B, HACD3, HCN3, HCN4, HDAC6, HERPUD1, HLF, HMX2, HOXD3, HPDL, HR, HS3ST4, HTR1B, HTRA1, HYCC1,
HYCC2, ICAM5, IFI16, IFNL4, IFT140, IGDCC4, IGF2BP1, IGFBPL1, IGSF22, IL17RA, INA, INF2, INHBE, INKA2, INSM1, INSR, INTS10, IPO13, IQSEC1, ISCA1, ITGA4, ITPRID2, JAG2, JAKMIP2, JAKMIP3,
JARID2, JMY, JUN, KANSL1, KATNB1, KCNA2, KCNB1, KCNB2, KCND2, KCNF1, KCNH1, KCNH4, KCNIP3, KCNJ11, KCNJ12, KCNK2, KCNMA1, KCNN1, KCNQ2, KCNQ3, KCTD8, KDM4B, KDM5D, KIAA0232, KIAA1549L,
KIF19, KIF1A, KIF5A, KIF5C, KIRREL2, KIT, KLC4, KLF14, KLHDC8A, KLHL34, KLHL35, L3MBTL3, LAMC3, LDB2, LDOC1, LEMD1, LGALS12, LHFPL3, LHX2, LHX6, LIFR, LINGO1, LLGL1, LMTK3, LPL,
LRATD1, LRIG1, LRIG2, LRP12, LRP8, LRRC37A2, LRRC40, LRRC55, LRRC8D, LRRC9, LRRN1, LRSAM1, LRTM2, LSAMP, LTBP4, LUC7L3, LY6H, LYSMD4, LZTS1, MACO1, MAGI2, MAP1B, MAP3K15, MAP4K4, MAP7D2,
MAPK10, MAPK4, MAPK8, MAPK8IP3, MAPRE2, MAPRE3, MAPT, MBTD1, MCC, MEIS1, MESP1, METAP2, MFNG, MGAT5B, MGRN1, MLLT11, MLXIP, MMD2, MMP17, MMP24, MNX1, MOAP1, MOGAT3, MPP2, MPP3,
MPPED2, MROH8, MRPS14, MRTFA, MSI1, MTERF4, MTF2, MTMR3, MTMR4, MTSS1, MTURN, MUSK, MVB12B, MXD1, MXRA5, MXRA7, MYCBP2, MYCN, MYOG, NAP1L3, NAPB, NBAS, NCAN, NCKAP5L, NCR3LG1,
NDRG4, NDUFA10, NDUFA9, NDUFAF6, NECAP1, NEDD4L, NELL2, NETO1, NEUROD1, NEUROD2, NEXMIF, NFASC, NFATC1, NHLH1, NHLH2, NHSL1, NINL, NISCH, NKAIN1, NKAIN2, NKAIN4, NKX2-4, NKX2-5, NKX6-1, NLGN4X,
NLGN4Y, NLK, NMNAT2, NOL4, NOVA2, NPTN, NPY1R, NPY5R, NR0B1, NRP1, NRP2, NRROS, NRXN1, NRXN3, NSF, NTN4, NTRK1, NUDT11, NUDT16, NUMBL, OCIAD2, OSBPL5, OSR2, OXR1, P2RX5,
PABPC5, PACSIN1, PAGE1, PALM2AKAP2, PARM1, PARP12, PARP6, PAX1, PCDH10, PCDHA8, PCGF3, PCNX2, PCNX4, PCSK9, PDE2A, PDE4A, PDE8B, PDZD4, PELI2, PER2, PEX5, PEX5L, PGR, PGRMC1, PHACTR1,
PHF2, PHLDA1, PHOX2B, PIANP, PICK1, PIK3C2B, PIK3R3, PIP5K1C, PITPNM2, PITX1, PKIA, PKIB, PKMYT1, PKN1, PLAAT1, PLCG1, PLD6, PLEKHA5, PLEKHG4, PLEKHM1, PLPPR1, PNMA3, PNMA6A, PNPO, PODXL2,
POLR1E, POU2F2, PPFIA2, PPFIA3, PPFIBP1, PPM1H, PPP1R14A, PRDM8, PREPL, PRKX, PRNP, PROK2, PRPH2, PRRC2B, PRRT2, PRTFDC1, PRUNE2, PSPC1, PTBP2, PTGIS, PTPN1, PTPN3, PTPRD, PTPRF, PTPRN,
PTPRS, PTPRU, PUM1, PXMP4, PYROXD2, R3HDM2, RAB11FIP4, RAB26, RAB34, RAB39B, RAB3A, RAB40B, RAB5B, RAB6B, RAB9B, RAI14, RAI2, RALGDS, RAMP2, RAPGEFL1, RASGRF2, RASGRP2, RBFA, RBFOX1, RBFOX3,
RBM24, RBSN, RCOR2, REC8, RELL2, RESF1, RETREG3, RGS3, RGS7, RHBDL3, RIC3, RIMS3, RIN2, RIPOR1, RNF11, RNF130, RNF157, RNF24, RNF38, RNF41, RPH3AL, RPS4Y1, RPS6KL1, RRAGD, RSBN1,
RTL10, RTL9, RTN1, RTN3, RTN4R, RTN4RL1, RTN4RL2, RUNDC3A, RUNDC3B, RUSC2, RYR2, SAMD12, SAMD14, SAMHD1, SARS1, SASH1, SATB1, SCAMP5, SCEL, SCG3, SCGB1D1, SCIN, SCN3A, SCRT1, SCRT2,
SEMA4F, SEMA6D, SEMA7A, SEPTIN3, SEPTIN5, SERHL2, SERINC1, SERPINF1, SERPING1, SETBP1, SEZ6L, SEZ6L2, SFRP5, SGCD, SGPP2, SGTB, SH2D3C, SH3GL2, SH3GL3, SH3GLB1, SH3KBP1, SHANK1, SHANK2, SHISA5, SHISA6,
SHISAL2B, SHPRH, SIAH3, SIX2, SIX4, SLAIN1, SLC15A3, SLC16A14, SLC16A7, SLC17A7, SLC17A9, SLC18B1, SLC1A2, SLC1A7, SLC22A15, SLC25A12, SLC25A37, SLC25A43, SLC25A48, SLC26A1, SLC28A1, SLC2A3, SLC2A6, SLC30A3, SLC35F1,
SLC38A1, SLC38A5, SLC4A8, SLC6A13, SLC6A15, SLC6A3, SLC9A3, SLC9A7, SLC9A9, SLCO5A1, SLITRK1, SMARCC2, SMC1B, SMDT1, SMIM10L1, SMIM14, SMIM18, SMIM29, SMIM8, SMPD3, SMPDL3A, SNAP91, SNX18, SNX30, SNX32,
SORBS1, SOX11, SOX5, SPAG9, SPAST, SPATA31E1, SPATC1, SPATC1L, SPNS2, SPRY3, SPRYD4, SPTBN2, SPTBN4, SREBF2, SRRM4, SS18L1, SSBP3, ST13, ST3GAL5, ST6GAL1, ST8SIA1, ST8SIA2, ST8SIA4, STAG3, STAT3,
STK32B, STRIP1, STX12, STX1A, STX1B, SULT4A1, SUN2, SV2A, SV2B, SVOP, SYBU, SYCE2, SYN1, SYNGAP1, SYNGR1, SYP, SYT1, SYT7, SYTL4, TAC3, TACC2, TAF11L2, TAFA3, TAGLN3, TAPBPL,
TARS3, TBC1D30, TBCK, TBKBP1, TBL1Y, TCAF2, TCN2, TCTA, TENM2, TESC, TGFBR1, THBS3, TIGD1, TKT, TLCD3B, TMEM120B, TMEM131L, TMEM132A, TMEM144, TMEM145, TMEM151B, TMEM167B, TMEM169, TMEM170B, TMEM179,
TMEM184B, TMEM185A, TMEM196, TMEM198, TMEM255A, TMEM271, TMEM59, TMEM63C, TMEM74, TMOD2, TMPRSS15, TMSB4X, TMUB2, TNIK, TP53RK, TPCN1, TPSB2, TPSG1, TRAPPC6B, TRIB1, TRIM26, TRIM54, TRIM67, TRIM71, TRMT9B,
TRPC4AP, TSC22D1, TSPAN11, TSPAN7, TSPYL4, TTC19, TTC3, TTC7B, TTLL11, TUB, TUBA1A, TUBA4A, TUBB2A, TUNAR, TYW1B, UBE2O, ULBP1, ULBP2, ULBP3, UNC79, UQCRC2, USP15, USP20, USP30, USP46,
USP9Y, UTS2R, UTY, VAMP2, VANGL2, VASH2, VEGFC, VHLL, VSTM2A, VSTM2B, VWA5B2, VWCE, WDR47, WNK2, WNT2B, WNT5B, WNT9A, XKR7, ZBED11, ZBTB18, ZBTB46, ZC3H7B, ZDHHC15, ZDHHC9, ZFAND5,
ZFPM2, ZFY, ZHX3, ZIC3, ZKSCAN2, ZKSCAN7, ZMAT4, ZMYM5, ZNF286A, ZNF428, ZNF44, ZNF512, ZNF512B, ZNF692, ZNF697, ZNF703, ZNF71, ZNF783, ZNF785, ZNF84, ZSWIM6, ZYG11B

Down-regulated or lower (934):
UBIAD1, MYO1E, COPB1, P4HA2, SYT4, GDF7, BUD31, STRN, FBLN7, PDGFRB, CTDSPL, KLF11, ARHGEF12, PLOD3, FIGNL1, MAPKAPK2, FAM114A1, ARHGAP9, PLOD1, MBOAT1, SDF4, TRIM14, ARPC4-TTLL3, SPPL2A, LTBP3,
CERS2, BMAL1, ETV4, ALDH9A1, GANC, RNPS1, DUSP22, SRI, SPRY2, DDB2, TMT1A, SDC3, ZNF736, TGIF2LX, BMP1, GATA5, SLC25A13, BACE1, PCM1, SHC1, LIMD1, ISOC2, BICC1, SYNE3, SYPL1,
NALF1, MEGF6, MFN1, SNCA, NAB1, C1GALT1C1L, GNB2, TMEM123, FAM50B, DRC4, BCL6B, NQO1, CCM2, FBXO8, EPHA2, IFT74, ZDHHC7, NAA20, P2RX6, STK26, MOB3B, FAM120A, ARPC2, AGTRAP, APPL1,
BTBD3, PIWIL1, NHERF1, DNPEP, PLP2, CYS1, SSU72, APOB, GPR157, ABCB1, TMOD1, HPCAL1, RTL5, TFPI2, NPHP3, RFLNB, GAREM1, SSH3, ITPRIP, ARHGAP1, KIF1C, LMNA, FBXO28, RFX1, TGIF1,
STEAP1, ITM2A, OTULINL, VPS52, TMEM87A, HIVEP2, DNALI1, BCAP29, GGTA1, ZNF410, CBLN4, YWHAQ, PARP4, RRAS, ABCB7, RDX, ACE, CCDC74A, ACTA2, NECAP2, SH3BGRL, PARVB, ZNF792, HSPB7, SEC24C,
DKK2, CAVIN1, PABPC4L, TJP1, PIAS3, ISLR, MSANTD2, MAGED1, TBX18, FOXI3, SLC8A3, ELOF1, RELN, AKR7A2, RPP25, PTPN21, TMOD3, MAGEA2, PRDM2, MYC, CCDC80, BMPR1B, PCOLCE, SIPA1L1, GNA12,
BAK1, CTR9, RNPEP, MEIS2, GATA4, SLC19A2, CSRP1, UNC5C, ADAM12, COG4, AP1S1, EFS, GNG5, BLZF1, SMIM30, EMC1, WWC2, LGALS1, STK10, CSAG2, MRTO4, CABCOCO1, C1QTNF5, BIRC2, PNRC2,
JAK1, MAGEC2, FCSK, RORA, NXT2, ELOVL1, SEC14L3, PRAME, HPS1, ZC3HAV1, ATP6V1E2, EXPH5, ARHGEF16, RPH3A, PIGN, MT2A, TGFB1I1, WDR35, GPX8, HOXC11, RNASE1, EIF2AK1, LAMTOR1, HEATR5A, CSAG3,
ATXN1L, TRIM29, EMC4, ECE1, COA1, CHPF, STK39, MSL3, TNS2, FAM163B, HIPK3, UBE4B, EHHADH, BABAM1, CCDC74B, CHST14, SLC18A1, CYBA, NOX3, PDZD11, NRCAM, PLEKHA2, MOGAT1, MRPL20, ANXA4,
CENPH, MRPL24, RPS27L, C1RL, SERPINB6, NPFFR2, RAB10, MEF2C, MUL1, PDE3A, BCAR3, PFDN6, PPP1CA, MBNL3, GCSH, PRCP, MOGS, NOTCH2, TPM3, ADAM17, IL20RA, CHMP1A, SLC27A6, NIPAL3, ECEL1,
DDX56, EPHB4, ERVMER34-1, SZRD1, ARMC10, VPS54, SYT9, BCL2L12, CASP2, GPR108, USP48, BEGAIN, PRR18, MAGEC1, FBN1, EI24, VPS41, CALM2, URGCP, UBE3B, BZW1, CDK14, SEC11A, GXYLT1, AP1S2,
ITGA2, CIB1, CAVIN2, DNAJC11, TIMM8B, NR1H2, AQP10, HMBS, CREB3L2, ENDOD1, POU3F3, DDAH1, EPDR1, CTSV, PEA15, ADD3, KBTBD7, CRACDL, HMG20B, TPBG, PRKCZ, LYN, FKRP, LRRC47, ITM2C,
MFN2, ZNF239, PON2, ERLN, CLMP, NKAPD1, CDX1, SNX10, ZCCHC24, UBXN2A, PCYOX1, SLC2A4RG, WWP2, KCNH8, TMEM185B, KATNBL1, SMYD2, SFR1, RBM20, S100A10, SEMA3A, HRNR, BTN3A2, ELOA, EML4,
HS6ST2, FGL1, TRIP10, SLC26A5, MTAP, RARS1, CASZ1, FAM234A, ADAMTS19, ENG, RARG, DDX59, SRP14, LAMB1, ANXA7, PFKFB2, SEC23IP, TEDC2, ECI2, CTNNAL1, SSBP1, PPFIBP2, KARS1, TRMT61A, EHBP1L1,
GSPT2, PRKCQ, USP47, VSIG2, EMC10, MRAP2, DPY19L1, ZNF518B, PPP4C, RASSF7, MYH10, MICOS10, PIGM, ANKRD45, SRPRA, PRR16, PPP2R1B, THY1, MON1B, SEPTIN10, MPV17, NOP10, B3GAT3, B4GALT6, PPP1R3B,
SH3PXD2B, TES, ADAT1, TRAPPC4, NOC2L, SLK, NCOA7, KLHDC4, ASAP2, TOM1L1, VWA5A, RINT1, SCARF2, TLK1, EFL1, MAP4K2, ZNF862, ODAM, FERMT2, ZBTB38, IRF6, BDH2, SLC39A9, PDE10A, SDC4,
HSD17B11, LOXL2, MAP7D3, APOC1, CYFIP1, CYB561, MAGEA2B, SMOX, STX10, HMGN5, SDHD, CNTN4, SPATA6, ELAPOR2, CPSF3, KCNH2, GLG1, NOL12, OVCA2, ZNF354C, SPIN3, PPP1R13L, SPTY2D1, SNAP23, ACBD5,
SDC1, LRWD1, TRIM21, RASSF8, EEF1AKMT4-ECE2, HPCAL4, NIPSNAP3A, SUCLG2, APRT, TRIM7, NLRX1, ATG10, CLIC4, ANKRD11, THEMIS2, SDCBP, DLG1, YBX2, SOAT2, PBX3, PIGO, ZDHHC2, VSIG10, PSMC2, BLVRA,
ZNF214, AP3B1, RAP2C, SLC35D3, IL34, LAMC1, CDC42EP5, DHX38, SLC35B2, RER1, EXOSC6, MICU2, ITPR1, PTPRE, CCNYL1, HOXC6, CASTOR1, UBE2J2, SDHB, HAPLN1, PLAAT3, PPP4R1, FN1, FAM111B, PSMB8,
DPP9, NDN, MMP2, THSD7A, ZXDA, ISLR2, PDLIM5, CEP164, C1orf174, TCF7, EDEM1, SOX13, NDRG2, ATP7A, VCAN, CX3CL1, LRRC8C, C1QTNF6, TMBIM4, IQGAP1, MEAK7, RHOG, CCZ1B, SPRED1, MSRB3,
PIGT, LEF1, POM121C, IL13RA1, CREM, C1QTNF1, B3GALT6, TGFBR2, FMO5, HMGXB4, IFT88, ADAMTS3, PTGS1, UACA, IFT70A, PPP2R5C, EIF2AK4, SRP54, PGAP6, INSC, ZCCHC14, FAF1, FTSJ3, RUMY3, TMEM165,
TAF9B, RAP2B, CCDC71L, HDAC9, TAFAZZIN, AIFM2, SF3B6, GJA1, PLEKHA4, ACSM4, EPB41L5, DEDD, PALS2, MBOAT2, PRXL2C, ANXA5, TMEM98, NOD1, MYO1D, ANG, ABT1, DHODH, NBPF15, PCDHB6, DDOST,
SLX1A, ZW10, MAN1A1, ICMT, RAB1B, NADK, CRISPLD1, LLGL2, MELTF, ATL3, INTS1, DOK4, HOXD11, KRT10, TPM4, RNF26, ABCD2, DNAJC15, RAP1GAP2, PDE3B, IGFBP2, TMEM229A, LMCD1, S100A11, ARPC1B,
BOLA2-SMG1P6, ZNF595, GNPNAT1, VEGFA, PDAP1, WASF2, TAX1BP1, CBL, CELSR1, ADAMTS9, SNX7, CARMIL1, CYB561D2, SIK2, DCPS, PBXIP1, IVD, MAP10, MICOS10-NBL1, GATAD1, GRAMD1B, TRAM2, NECTIN2, GALE, PALS1,
LGALS8, ING3, PTPN14, SNAPC2, BET1, MOV10, SRGAP1, ZNF511, RGL3, ISOC1, RHBDF2, CBLN2, LPCAT2, STK24, NRBP1, MBTPS1, TPST1, MT1X, UBE4A, DENND10, PCDHGA7, G0S2, ATMIN, CDYL, SCN4B,
SH3D19, ADGRL2, CADM1, PRXL2B, KITLG, EZH2, ZPR1, UBE2D4, PSMA7, EHD4, TRIL, NCAPG2, CDKN2C, PPIE, SPECC1, CHSY1, ALDH1A3, LMBR1, VOPP1, HP1BP3, SVIL, ZFP92, STC2, IRS2, NFKB1,
ZFX, STRA6, NPL, POU3F2, PRRT4, SYAP1, CTDSP1, WRAP73, TLX1, PTH2R, POGLUT3, KXD1, FOXR2, PTGER2, MAP1LC3A, FSCN1, EXOSC10, MAGEA6, TXNDC12, RCAN3, IRF2, B3GNT5, RBPMS2, TSPYL5, GPR68,
ERO1A, MSX2, PPIC, RAB32, SNAPIN, EDNRA, TMEM109, GPR37, AGK, KDM5C, LRRN3, THEM4, TMEM119, TMEM218, IAH1, MRC2, SIPA1, ITPA, TNNT1, NFKB2, PCK2, RNF214, MAGT1, UBE2QL1, ZNF185,
SPA17, PRKD2, PTEN, S100A6, VAC14, PI15, COL4A1, HOMER2, PAFAH2, MAGEA3, PDIA4, SERPINB1, CDK10, PXDN, PRKCH, DPM2, YKT6, MTARC2, RNASEH1, DDX18, CHORDC1, PRSS3, SOAT1, ARAP3, POLD2,
MAGEH1, TAPBP, CUX1, PLAT, DYRK4, UNC13D, SSBP2, HLA-A, TAF6, VAMP3, MYO19, SORL1, LGR5, NUP37, LRP10, INO80, ARHGAP31, KANK2, DDX19A, NID2, GATA2, KNSTRN, HAUS2, PXDC1, TOR3A,
CDR2L, ARRDC2, PTN, DHPS, PPP2R5A, C2CD4B, RASA4B, CWC22, HEXB, LRRC57, ITPR3, GADD45B, ITGB3, SMN1, GPNMB, SNX3, GNB1, TMEM26, SRMS, H6PD, DENND2B, MGST2, CHEK1, ABHD15, GAS6,
DOCK11, MYO1B, NMRAL1, MCUB, ZCCHC2, TAF1B, GMNN, ANKRD18B, EFHC2, EXOC1L, COLEC11, SPAG6, HERC6, DUSP16, RPA3, CSAG1, MERTK, MGA, GTPBP8, ANKRD44, SCAMP2, SLC35A2, POFUT1, STPG1, GASK1B,
SLC12A4, MYORG, NR2F1, RUSC1, METTL3, EIF4EBP2, PPP1R9A, EVC2, OAF, LMNB2, MYLK, TEAD2, POMP, ABCB8, PLPP2, PTPMT1, HOXC9, PEX7, SLC12A2, SNTB2, DBH, FOCAD, IGFBP3, BUD13, SPCS1,
LYPLA2, HPS3, H1-0, NIPA1, ETS1, GNG11, CCDC152, VPS39, FAM222A, PPP1R13B, ASXL2, CRYM, MAGEA12, TMEM209, NPC2, CD164, ARHGEF40, SLC30A1, TM9SF1, ARHGEF26, CPTP, ZNF202, EDIL3, GEMIN8, SESN1,
PLCD4, CARD9, HERC5, CASP6, LITAF, AURKAIP1, SLITRK6, RFWD3, C1orf159, RSRC1, TWSG1, ZNF367, ERBIN, PLIN2, TMEM87B, ERC2, MSL3B, SMAD3, SKAP2, NAMPT, MBL2, SMC6, RAB31, HERPUD2, NT5C1A,
GRK1, MAP3K4, ARHGAP28, NACC2, PDLIM3, PSMD7, KIAA0040, EGFL7, CD9, MAP9, CYREN, C1orf56, WBP1L, PDE9A, RASA4, P2RY1, GLMP, TTC7A, HSPG2, ADIPOR1, RPAP1, METTL2B, IMPDH1, DNASE2, ARID5B,
MAP3K1, B4GALT4, SAMD9, SH3BGRL3, SYNJ2, PRSS12, SPRY4, URM1, LUM, FLNA, MXRA8, TMEM63A, GLMN, USP21, NUMB, FAM167A, RIPK1, ARPC1A, NPY, SYNPO2, TAGLN2, ARCN1, ACACB, WNT6, TIGAR,
SYK, CLDN23, TSPAN12, WDR1, B4GALT1, CAP1, HSDL2, SOS1, PXMP2
